Gene list: EHHADH
Species: Homo sapiens
Database: Harmonizome dataset LINCS L1000 CMAP CRISPR Knockout Consensus Signatures
Description: enoyl-CoA, hydratase/3-hydroxyacyl CoA dehydrogenase. The protein encoded by this gene is a bifunctional enzyme and is one of the four enzymes of the peroxisomal beta-oxidation pathway. The N-terminal region of the encoded protein contains enoyl-CoA hydratase activity while the C-terminal region contains 3-hydroxyacyl-CoA dehydrogenase activity. Defects in this gene are a cause of peroxisomal disorders such as Zellweger syndrome. Two transcript variants encoding different isoforms have been found for this gene. [provided by RefSeq, Oct 2009] (NCBI Entrez Gene Database, 1962)
Link: https://ncbi.nlm.nih.gov/gene/1962
Set type: gene perturbation
Association: gene-gene associations by differential expression of gene A following perturbation of gene B
Measurement: gene expression by L1000 assay

Increased expression (247):
ADI1, HOPX, S100A8, LTF, IKBKE, NUSAP1, HPGD, SMC1A, STEAP1, TNC, MMP12, MET, S100A9, PMP22, TPSAB1, CHST15, TGM2, GSTA4, KIF20A, LYZ, RPS4Y1, TIMP3, FIS1, MYBPC1, MCM5,
CHI3L1, FGFR3, C1QA, MYB, CXCL9, S100A2, SLIT2, PLCB3, PTN, KLK10, S100A7, KRT15, SCD5, PRC1, ANXA3, SCGB1A1, FBN2, FASN, RXRA, NNMT, CEACAM1, MME, GCLC, TNS3, EIF1AY,
LMNB2, SFTPB, PRDX2, GLUL, HMG20B, CXCL1, PRF1, SUV39H1, CNPY3, DNAJA3, IL1RN, GGA1, MKNK1, FERMT1, SFTPA2, EML3, ELP1, RBPMS, DAPK1, CD320, C1QB, AKT1, MAP7, S100P, ADORA2B,
OLFM4, NEBL, RBFOX2, EZH2, LGR5, COPS7A, BTBD3, AGR2, SPINT2, FSTL1, SNRNP70, TRRAP, TACSTD2, IMPA2, ALOX5, H2AC6, TGFBI, KANK2, SERPINB5, ABCC3, IL2RB, PLPP3, CD200, SERPINB3, TOP2A,
ENO2, LUC7L3, FAM3C, APOC1, AUTS2, SFN, CEACAM5, GABRP, SLC5A6, ACTN4, MEF2C, ID4, MCM3, ENPP2, PMF1, DSP, MTA1, GJA1, GZMA, DNMT1, MYO5C, ASPM, CEMIP, TSKU, TMEM158,
RNASE1, FANCL, PI3, TBCD, NUCB1, SKP2, TSPAN12, CSTA, IGFBP4, RPA1, FOXM1, SLC29A1, DUSP2, EPCAM, SNRPB, ALDH3A2, RHOA, MED22, SFRP4, CD163, HMGB1, GRAMD4, FBLN1, SERPINB9, SKIC2,
ABHD17A, SFTPD, CEACAM6, CST7, ACADVL, LAMA4, TRIM29, UCKL1, HDHD5, PAXIP1, CD9, P4HB, TSEN2, CXCL3, DYNLL1, S100A12, RHOB, ELN, FAM193B, CXCL10, CIAO3, PNKP, PNISR, SSX1, ALDH3A1,
RB1, PHACTR2, SEPTIN10, CIT, DDX11, SRC, SLC1A3, SLC37A4, G6PD, SLCO2B1, CDC25B, GSAP, RBM14, CYP2J2, LPAR6, EFNB2, KANK1, TUBB4B, PTCH1, HGS, TUBB2A, KDM5D, HP, U2AF2, VTCN1,
MPC2, EFEMP1, RAB25, UBA1, IDO1, AMACR, MEST, HMGB3, HNRNPR, NCOR2, HMGB2, TFF1, AOC1, SAT1, TPM2, GPSM2, CCNF, PERP, PKM, BCHE, SFTPC, CDK19, ESRP1, CSGALNACT1, PLXND1,
XYLT1, CAV2, MAGED1, COG5, MYH11, SERPINB1, MZB1, DPM3, RGS1, P4HTM, RBM10, NT5DC2, CD8A, CXCL8, TSC2, KLK11, TP63, CYB5A, ZBTB18, FAM13A, ARID1A, MAP3K6

Decreased expression (225):
PEG3 GNAS MT1X DEFB1 MT1G PROM1 CPE CDKN1A MT1F HSPA1A MT1H AQP3 NFKBIE CXCL12 ANXA1 SSBP2 MT1HL1 MAL GSTM3 ABAT MT1E NT5E MAP1LC3B ISG15 DNAJC12
ADD3 EIF5A VNN1 MT2A SCG5 BEX4 RIPK2 CALB1 CRABP1 G0S2 IFI27 TFPI2 SCUBE2 ATP6V0B PCSK1N CLU HSPH1 ISG20 PDCD4 ANK2 ATF3 RRS1 HSPD1 SERPINA3 IFIT1
BEX3 LGALS3BP RGS10 TFDP2 GREB1 IGF2BP3 L1CAM CRYAB SCGB2A1 COLEC11 PEG10 SGCE RRAGD LCN2 CHGB ARG2 PNMA8A ARMCX2 IL6ST NIBAN1 CYRIA SCGB1D2 GNG5 ADGRG2 SNAP25
KRT19 SRPX SLC2A10 SERPINA5 ALCAM KRT23 CAST SLC39A4 MRPS16 ATP6V1H TENT5A DNAJC6 H1-2 CRABP2 PPP1R16B GPM6B H2BC5 NOLC1 AMDHD2 ZMAT3 LSM5 KLF6 SNHG32 HOMER1 DLK1
GUCY2C ZNF165 CYP4B1 IFI6 LY75 AZIN1 TREM1 SP100 NUDT4 SHOC2 PRKAR2B PRR13 BAMBI CLDN8 RCAN1 IFI44 DHRS2 HSPA6 MRPL18 LRRFIP1 EEF1A2 ATIC LMO2 RNASET2 PMAIP1
MARCKS EVI2A SLC12A1 LMCD1 ZBTB10 MX1 PTP4A1 RBM34 SST C3 PPIF CPVL OPTN MACIR PCSK1 CLEC11A MT1M BLNK TIPARP PDIA3 SFRP1 DAXX IRF7 SPATA2L QPRT
CCDC6 DNAJB1 LEFTY1 MYO1C ACAA1 OLFML2A UMOD NGRN UCHL1 PRKACB PNMA1 CDV3 KIF5C HSPB8 SEZ6L2 AREG VCAN HSD11B2 WT1 MAP4K4 RUNX3 RNF144A SELL ABHD5 ELF1
TP53I3 CA2 SLC38A1 PSAP FGG MAGEA3 GOLM1 CCN2 BID BEX1 GCA HSPE1 TM4SF1 EIF5 DKK1 ALB CLDN7 CLDN10 SH3YL1 IER5 OSBPL9 PPBP KCNJ16 NSG1 ABHD4
MICB F3 DNAJB4 WIPI1 SLC1A1 PLLP BIRC3 PLK2 FOSB TERF2 TUBB2B ASS1 FOXO1 ITM2A PADI2 TSPYL5 EIF5B TSPAN8 SERPINB2 WBP1L RAP1GAP2 GOT1 HPD GULP1 ARFGEF1
